# CPC004 HCC515 6H-ouabain-10.0

Organism: Homo sapiens
Source: Enrichr library LINCS L1000 Chem Pert
Set type: genes differentially expressed after treatment with a drug or compound
Resource: https://clue.io/

Up-regulated or higher (55):
TARBP1, GMFB, PNP, CA14, DUSP5, AMDHD2, PKP3, GOLGA2, LAP3, HADH, TAF1A, FAM149B1, EZR, CCDC59, AK2, DPY19L1, NRF1, AASS, CD320, JPT2, UTP14A, TBC1D1, HNRNPL, TANK, H2BC4,
LSM14A, DSN1, FRY, ADCY1, CCL25, MARS1, PLPBP, IFT81, INHBE, FAM13B, PRCP, RELB, ACSF2, KIAA0319L, IFNAR1, XPNPEP1, ODAD2, MROH9, NEUROG3, RIPOR1, CHD8, ECPAS, PTPN13, CPLX2, RAD50,
MBNL1, HNF4G, CCND2, C11orf71, ARHGAP28

Down-regulated or lower (73):
ADI1, AKR1C1, ALDH9A1, ALDOA, AOX1, APEH, ARHGAP11A, ARL3, ARPC2, ATP6V1D, ATP9B, ATXN7L1, AUP1, BCAP29, BNC2, BNIP3L, BSPRY, CAPN1, CD4, CENPC, CEP135, CFLAR, CLEC1B, CREBBP, CRISP3,
CRK, CRYZL1, DDR1, DPM3, DRAP1, DSP, ELK1, EML3, EPHB1, FAIM, FAM163A, FAM174B, FAM53B, GFPT1, GNA12, HEG1, HFE, HLF, HLTF, HSPH1, HTR3A, ICAM1, INPP4B, IQGAP1, JPT2,
KCND3, KDR, LHX1, LMX1B, LOC100170939, LPGAT1, MELK, METTL4, NOC2L, NPEPL1, NREP, PCM1, PLSCR1, RASA1, RPAP1, RPL39L, RXYLT1, SKIC2, STK25, TOR1A, TUBB6, UBE2L6, UTP25
